# CPC005 VCAP 24H-fluorometholone-10.0

Organism: Homo sapiens
Source: Enrichr library LINCS L1000 Chem Pert
Set type: genes differentially expressed after treatment with a drug or compound
Resource: https://clue.io/

Up-regulated or higher (26):
ADO, APEH, ARHGAP35, ARID1A, ARID5B, ASMT, C14orf93, CASP10, CCDC144A, CCL18, CRTC3, ELAVL4, FLNA, MBNL1, ME2, NQO2, PLS1, PLXDC1, PLXNA1, RIMS2, RNASEH2A, SLC22A1, SPPL2B, SQLE, SSTR3,
UTP25

Down-regulated or lower (20):
- IER3IP1 (immediate early response 3 interacting protein 1)
- FAM234B (family with sequence similarity 234 member B)
- ARID4B (AT-rich interaction domain 4B)
- DDX19A (DEAD-box helicase 19A)
- HBS1L (HBS1 like translational GTPase)
- GRK3 (G protein-coupled receptor kinase 3)
- KLHL20 (kelch like family member 20)
- ALG12 (ALG12 alpha-1,6-mannosyltransferase)
- ZNF83 (zinc finger protein 83)
- TFDP1 (transcription factor Dp-1)
- BCKDHB (branched chain keto acid dehydrogenase E1 subunit beta)
- DENR (density regulated re-initiation and release factor)
- FUBP1 (far upstream element binding protein 1)
- NRTN (neurturin)
- CGREF1 (cell growth regulator with EF-hand domain 1)
- BABAM2 (BRISC and BRCA1 A complex member 2)
- NRSN2 (neurensin 2)
- TBC1D13 (TBC1 domain family member 13)
- IPO9 (importin 9)
- C2CD2 (C2 calcium dependent domain containing 2)
